Organism: Homo sapiens
Source: Harmonizome dataset Tahoe Therapeutics Tahoe 100M Perturbation Atlas
Set type: drug perturbation
Association: gene-drug perturbation associations by differential expression of gene following drug perturbation
Measurement: gene expression by RNA-seq

Increased expression (100):
- SAMD4A (sterile alpha motif domain containing 4A)
- PSD3 (pleckstrin and Sec7 domain containing 3)
- MBNL2 (muscleblind like splicing regulator 2)
- EFNA5 (ephrin A5)
- PTMA (prothymosin alpha)
- FAM13A (family with sequence similarity 13 member A)
- LRBA (LPS responsive beige-like anchor protein)
- CSDE1 (cold shock domain containing E1)
- ENAH (ENAH actin regulator)
- TNPO3 (transportin 3)
- HNRNPA2B1 (heterogeneous nuclear ribonucleoprotein A2/B1)
- BCLAF1 (BCL2 associated transcription factor 1)
- RAB10 (RAB10, member RAS oncogene family)
- PRRC2C (proline rich coiled-coil 2C)
- KANSL1 (KAT8 regulatory NSL complex subunit 1)
- N4BP2L2 (NEDD4 binding protein 2 like 2)
- EPB41L2 (erythrocyte membrane protein band 4.1 like 2)
- HILPDA (hypoxia inducible lipid droplet associated)
- KDM2A (lysine demethylase 2A)
- GBE1 (1,4-alpha-glucan branching enzyme 1)
- EPS8 (EGFR pathway substrate 8, signaling adaptor)
- CRY1 (cryptochrome circadian regulator 1)
- WTAP (WT1 associated protein)
- P4HB (prolyl 4-hydroxylase subunit beta)
- RBM5 (RNA binding motif protein 5)
- YWHAZ (tyrosine 3-monooxygenase/tryptophan 5-monooxygenase activation protein zeta)
- RASAL2 (RAS protein activator like 2)
- PDE10A (phosphodiesterase 10A)
- RASA2 (RAS p21 protein activator 2)
- CAMTA1 (calmodulin binding transcription activator 1)
- HIVEP2 (HIVEP zinc finger 2)
- FMNL2 (formin like 2)
- RALGAPB (Ral GTPase activating protein non-catalytic subunit beta)
- OSBPL3 (oxysterol binding protein like 3)
- RSF1 (remodeling and spacing factor 1)
- AGAP1 (ArfGAP with GTPase domain, ankyrin repeat and PH domain 1)
- CADM1 (cell adhesion molecule 1)
- ACSL3 (acyl-CoA synthetase long chain family member 3)
- MACF1 (microtubule actin crosslinking factor 1)
- CTNND1 (catenin delta 1)
- TENM3 (teneurin transmembrane protein 3)
- LRRFIP1 (LRR binding FLII interacting protein 1)
- GOLGA4 (golgin A4)
- RAB6A (RAB6A, member RAS oncogene family)
- MPZL1 (myelin protein zero like 1)
- MRTFA (myocardin related transcription factor A)
- PRPF39 (pre-mRNA processing factor 39)
- HP1BP3 (heterochromatin protein 1 binding protein 3)
- KIF1B (kinesin family member 1B)
- TMEM65 (transmembrane protein 65)
- PTK2 (protein tyrosine kinase 2)
- PRELID2 (PRELI domain containing 2)
- ZFAND3 (zinc finger AN1-type containing 3)
- IFRD1 (interferon related developmental regulator 1)
- KMT2E (lysine methyltransferase 2E (inactive))
- ECPAS (Ecm29 proteasome adaptor and scaffold)
- CRYBG3 (crystallin beta-gamma domain containing 3)
- SRFBP1 (serum response factor binding protein 1)
- CELF2 (CUGBP Elav-like family member 2)
- PAFAH1B1 (platelet activating factor acetylhydrolase 1b regulatory subunit 1)
- GLS2 (glutaminase 2)
- PITPNC1 (phosphatidylinositol transfer protein cytoplasmic 1)
- YTHDC1 (YTH N6-methyladenosine RNA binding protein C1)
- SMG7 (SMG7 nonsense mediated mRNA decay factor)
- SLC38A2 (solute carrier family 38 member 2)
- RRBP1 (ribosome binding protein 1)
- PDE8A (phosphodiesterase 8A)
- RPL26 (ribosomal protein L26)
- YBX3 (Y-box binding protein 3)
- B4GALT1 (beta-1,4-galactosyltransferase 1)
- RPL15 (ribosomal protein L15)
- ELF2 (E74 like ETS transcription factor 2)
- ASPH (aspartate beta-hydroxylase)
- SUCO (SUN domain containing ossification factor)
- MKLN1 (muskelin 1)
- MAPK6 (mitogen-activated protein kinase 6)
- CXCL8 (C-X-C motif chemokine ligand 8)
- MIER1 (MIER1 transcriptional regulator)
- LIMCH1 (LIM and calponin homology domains 1)
- APP (amyloid beta precursor protein)
- MARCHF7 (membrane associated ring-CH-type finger 7)
- NPEPPS (aminopeptidase puromycin sensitive)
- RPL37A (ribosomal protein L37a)
- XPO1 (exportin 1)
- NAV2 (neuron navigator 2)
- UBB (ubiquitin B)
- USP53 (ubiquitin specific peptidase 53)
- TNIK (TRAF2 and NCK interacting kinase)
- RRAS2 (RAS related 2)
- PPP1CB (protein phosphatase 1 catalytic subunit beta)
- SET (SET nuclear proto-oncogene)
- BRWD1 (bromodomain and WD repeat domain containing 1)
- PIK3C2A (phosphatidylinositol-4-phosphate 3-kinase catalytic subunit type 2 alpha)
- AHR (aryl hydrocarbon receptor)
- WWOX (WW domain containing oxidoreductase)
- NPAS2 (neuronal PAS domain protein 2)
- TTC3 (tetratricopeptide repeat domain 3)
- SLC2A3 (solute carrier family 2 member 3)
- UBE2E2 (ubiquitin conjugating enzyme E2 E2)
- FGD6 (FYVE, RhoGEF and PH domain containing 6)

Decreased expression (100):
NDRG1 PDE4D MAST4 IGF2 EXT1 TEAD1 IFIT2 FMN1 IFIT3 PARD3 LAMB3 IGF1R GAPDH PLOD2 TJP1 RIGI MDM2 KYNU STC1 LPP DDX60 MXD1 OSMR PHLDB2 ERC1
EIF1 SEMA3C HSP90AA1 BTG1 IFIH1 ACTG1 FN1 FAM107B DGKD SPRED2 BACE2 NF1 ZC3H11A AFF4 MYO1E TMOD3 SQSTM1 MCTP2 MYCBP2 BTBD9 EEF1G TTC17 RNF213 ATXN1 NUFIP2
SP100 RAI14 ZMYND8 BPTF NR3C1 BZW1 CANX TM4SF1 MCTP1 NPC1 ROBO2 TCF7L2 AKAP13 LMO7 PPP1R12A TPT1 ACTN4 HSP90B1 OGA BRIP1 PRKCA OASL CD55 FTH1 LGALS3
ZNF292 CEMIP HSPD1 FOXP1 GPCPD1 NAP1L1 CTNNA1 RPL34 NPTN SLC12A6 JMJD1C MACC1 COG6 ELL2 TBC1D22A ZCCHC7 IMMP2L TAX1BP1 DSCAM RLF CLIP1 FOXO1 MED13L ZC3HAV1 RAB1A

Gene set: Thymopentin_NCI-H2122
Thymopentin perturbation in NCI-H2122 cell line (Tahoe Therapeutics)
